Organism: Mus musculus (genes given as human orthologs)
Source: ChEA3 benchmark signatures
Content: genes that go up after a single transcription factor is knocked out, knocked down or overexpressed (GEO study)

Genes (313):
MDH1, SACM1L, B4GALNT2, LCT, CAPZA1, NDUFB9, PPP1R14D, KCNE3, PGAM1, NDUFS6, CRIP1, ACTN4, CKB, PSMB7, HSP90AA1, GAPDH, ATP5F1E, HIGD2A, ATP5MF, EIF4A1, CASP6, OST4, ANXA4, RNF181, PPIA,
GPX1, CALR, EIF4H, NDUFB6, PARP12, TPM4, ACSL5, MICOS10, ACP5, CRELD2, XDH, NEDD8, NDUFS8, SPTSSA, ESD, ABCG2, CPS1, ATP5MC1, TUBA1B, CTSZ, POMP, AGR2, NADK, SELENOF, NDUFB8,
NFE2L2, ABCC3, ABHD17A, IFIT1, AOC1, LGALS2, MYL9, FBLN1, SLC40A1, NUTF2, SLC27A4, PGD, ACTG1, RPL7A, GGT1, SLC28A2, APOC2, PSMB9, COX14, CD74, UQCR11, SNX3, VAMP8, CDC42, ATP5F1B,
ZNHIT1, H2BC13, CLRN3, PRDX1, DHRS11, KDELR2, UPP1, MIEN1, TAGLN, CIB1, ARF1, JPT1, PEPD, SDCBP, ENTPD5, TPM1, DUSP6, TMSB10, H2BC4, VCP, VASP, IFITM2, ARPC5, CDK2AP2, HEXA,
MORF4L2, FCGBP, FTH1, OAZ1, ARPC3, MYLK, PDIA3, LYPD8, GSTM3, YWHAH, CDH17, TM6SF2, BANF1, NDUFA1, NDUFS5, GABARAP, ATP5PO, DYNLL1, CYC1, CHCHD10, TSC22D1, CLCA4, SH3BGRL3, PSMB8, RAN,
MDH2, TUBA1A, COX20, COX7A2, TMA7, TPI1, ACTG2, SDHB, HSPD1, ATP5F1C, GPX2, GNB2, GKN1, MUC13, COX6A1, ALDH1A1, PCBP1, CORO1B, CTNNB1, PSENEN, PCNA, CLCA3P, SLC39A4, EMC2, HSP90B1,
SPINT2, NDUFB5, MANF, S100A10, SLC46A1, GPD2, MISP, VIL1, SMPDL3A, GSTT1, SMDT1, AKR1A1, SPINK4, TRIM31, SEC23A, DSTN, NDUFB10, CLTA, CS, OASL, IRF1, SLC51A, JCHAIN, ACTA2, CEACAM1,
AAMDC, MAOA, RPS27L, REG3A, UQCRFS1, APOB, KRT20, OGDH, CLDN3, H2AZ1, DDC, DAD1, TIMM23, SLC34A2, ADA, GRINA, CYCS, PRDX5, PPP1CA, CDKN2B, MGST2, TMED2, PSMB10, ATP5PD, CGREF1,
SKP1, NTS, COX5B, UGDH, COX5A, TAPBP, FAM151A, EPCAM, CLDN15, RPN1, DNASE1, S100G, ZG16, NIPSNAP3B, ARFGEF1, CLK1, GIP, MTARC2, NEAT1, BSG, KRT19, ACTB, UQCRB, CKMT1A, TSPAN3,
UBD, CHCHD2, HKDC1, YWHAE, APOC3, GNG5, PIGR, ASPA, COXFA4, NDUFA11, CHMP5, KRT8, PNP, NDUFB2, PSMB5, SELENOT, LEAP2, CHORDC1, NDUFV3, SERP1, LAPTM4A, SDCBP2, PSME2, LGALS9, PTGES3,
HSPA5, PSAP, TUBA4A, PSMA3, SEC61B, RPLP2, PTPRC, ATP5MK, PFN1, PGK1, CYSTM1, EIF5A, FOS, MYL6, TFF1, STAP2, PTMA, SEC14L2, PYCARD, HSBP1, PSMB4, CYB5A, H1-2, COX6B1, NDUFA3,
PSME1, OAT, ATP5PF, CTNNA1, LDHA, TALDO1, B2M, PLIN3, EEF1G, CFL1, GSTK1, FAM3B, CTSC, FABP6, TMSB4X, NDUFA13, NDUFC1, GSTP1, ATP5PB, TOB1, KDELR1, ATP5F1D, DEFA4, COL3A1, H3-3A,
ALDOA, TFF3, PRR13, ATP5MC3, IFI30, CASP7, RNF5, NDUFB4, GKN2, HNRNPA2B1, ATP5F1A, AZIN1, NDUFS7

Experiment: PPARA KO MOUSE GSE6864 CREEDSID GENE 1373 UP
